Set: Msi2 Maintaining Activated Myelodysplastic GSE76840 2
Species: Mus musculus
Database: Enrichr library RNAseq Automatic GEO Signatures Mouse
Study: GSE76840
Set type: genes differentially expressed between conditions of a GEO RNA-seq study

Up-regulated or higher (250):
1700025G04Rik 1700048O20Rik 3830408C21Rik Acadl Acvr2b Alad Ankrd22 Anxa1 Ap2m1-ps Apcdd1 Arap2 Arl2bp Art5 Atp4a Atxn1 B3gnt5 Bach2 Bahcc1 Bbip1 BC067074 Bex6 Bkgd C4b Calm2 Camk2a
Capza2 Castor2 Cbx1 Ccl3 Ccng2 Cd177 Cd93 Cdc26 Cdk2 Cfap57 CH25-501L8.5 Chga Cip2a Clec2f Clic1 Cnot6l Col4a1 Col4a2 Cpap Crebrf Csf3r Csrnp1 Cstad Cyp39a1 Dlgap5
Dnajc9 Dscam Dync2li1 Dyrk2 Efcab7 Egfl7 Eif2ak2 Eno1b Entpd1 Eps8 Erbb3 Ercc6l Erich5 Fam169a Fam174a Fam98b Fbp1 Fkbp2 Fmnl2 G0s2 Gcnt4 Gm10182 Gm10259 Gm10509 Gm11398
Gm11966 Gm13167 Gm13394 Gm13590 Gm13665 Gm14017 Gm14269 Gm14295 Gm14414 Gm15739 Gm15801 Gm16074 Gm17052 Gm2026 Gm28539 Gm3739 Gm3851 Gm42883 Gm44768 Gm5518 Gm5537 Gm5851 Gm8113 Gm8741 Gm8783
Gm9009 Gmfb Gmfg-ps Gmpr2 Gria3 Gsta4 Hdhd3 Hipk3 Hmgb1-ps3 Hmgcs1 Hmgn2 Hmgn2-ps Hmgxb4 Hmox2 Hnrnpa1 Hnrnph2 Hsd17b1 Hspa1l Ifitm7 Igf1r Il12a Ipp Kcnk12 Kctd12b Klc3
Kpna2 Kynu Laptm4b Lbhd1 Ldhb Macroh2a2 Map7d2 Marcks Mbip Mdga1 Mettl14 Mier3 Mis18bp1 Mn1 Mob2 Mogat2 Mrpl2 Mtf2 Mthfs Mthfsl Mtpn Mustn1 Myadm Ncam1 Nrap
Nsl1 Olfml2b Or4e2 Pacsin1 Pcdhga6 Pcp4l1 Pglyrp1 Pik3cg Pim2 Pkib Pmel Pnp Pnp2 Ppm1l Ppp1r13b Ppp1r9b Prdx2 Prom2 Prr18 Psg23 Psmd13 Rab11b-ps2 Rab4b Rasal1 Rbms1
Rel Retreg1 Rfwd3 Rgl1 Rhou Rnase6 Rnf19a Robo4 Rps19-ps6 Rps25-ps1 Rsbn1l Rubcnl Runx2 Rusc2 Sash1 Scd2 Scnn1a Sdcbp Septin1 Serinc3 Serpinf1 Sft2d1 Sgk3 Sgo2a Sh3bp5
Shcbp1l Slc36a2 Slc39a10 Slfn4 Smap2 Smarcd1 Smim3 Snx10 Snx24 Sox13 Spopl Spsb1 Ssc4d Svip Syce1 Syncrip Syne4 Syp Tbc1d7 Tbc1d9 Tdo2 Tes Thoc6 Tlcd2 Tmem151b
Tmem242 Tmem243 Tmem67 Tnfaip8 Tnnt3 Tomt Trappc5 Trf Trim13 Trim30b Tsga10 Tssk4 Uba3 Ube2e3 Uchl1 Ufc1 Ugt1a5 Wfdc17 Zfp286 Zfp608 Zfp644 Zfp760 Zfp951 Zfp952 Zfp97

Down-regulated or lower (248):
2200002D01Rik, 2810047C21Rik1, 9330132A10Rik, Abca4, Abcc4, Acss1, Adamts9, Adgrg2, Amotl2, Apol10b, Arap3, Arhgef26, Arid3b, Arpin, Art4, Atg2a, B3galt2, B3galt5, Bmper, Cacna2d4, Calml4, Camta2, Cavin2, Ccdc136, Ccdc160,
Cd248, Cd38, Cers6, Cfap53, Cftr, Chil5, Chst2, Clca3a1, Clec11a, Clu, Coq8a, Cplx2, Cpm, Cpt1c, Cracr2b, Ctnnal1, D630039A03Rik, Ddit4l, Dlg5, Dll4, Dmd, Dnah11, Dnajb6-ps, Dus2, Efna1,
Ehd2, Elovl7, Entpd4, Entpd4b, Epg5, Eps8l3, Evc, Evc2, Exoc3l, Exoc3l4, Exoc6b, Eya1, F2rl2, Fbl-ps2, Fbxl2, Fhdc1, Fhl1, Flrt1, Flrt3, Foxa3, Galnt18, Gimap4, Glipr1l1, Glrp1, Gm12418,
Gm12564, Gm12739, Gm13689, Gm13988, Gm16867, Gm21451, Gm21748, GM21860, Gm5148, Gm5850, Gm6611, Gm7180, Gnai1, Gpm6b, Gpnmb, Gpr183, Gpr87, Gpx8, Gstm2, Gstm5, Gstm7, Gucy1b1, H2-M5, H2ac7, H4c1,
Hes1, Hid1, Hoxa6, Hoxb5, Hspa1a, Hspa1b, Hsph1, Htra3, Ica1, Ikbke, Ikzf4, Il31ra, Inf2, Inhba, Islr, Itgb3, Jam2, Jam3, Junb, Khk, Kifap3, Kitl, Klf2, Klf9, Klhl13,
Lama4, Lancl3, Lat, Llgl2, Lratd2, Lrp1, Map2, Mapk12, Med12l, Mid1, Mknk1, Mmp16, Mpp2, mt-Nd3, Mt2, Mtcl2, Muc1, Mycn, Myo10, Myo1e, Myo3b, Myom1, Ncam2, Nckap1, Neo1,
Niban2, Nomo1, Nova1, Npr1, Nr1d1, Nr4a1, Nr4a2, Nrep, Nupr1, Obscn, Obsl1, P2ry1, P2ry12, Pak6, Pcdh7, Pde1a, Pde8a, Pde9a, Pdgfc, Pdzd2, Per1, Pex26, Pitpnm1, Plcl1, Plek2,
Plk2, Plod1, Plxdc2, Podxl, Poli, Polm, Pou2af1, Pramel3c, Prickle1, Prkn, Pros1, Ptpn14, Pwwp3b, Pyroxd2, Rab13, Rab3a, Ramp2, Rapsn, Rarb, Rbpjl, Rbpms2, Rec8, Reep2, Rgs7bp, Rhob,
Robo1, Rorc, Runx1t1, Scmh1, Selenom, Sfmbt2, Sis, Sla2, Slamf1, Gda, Slc26a11, Slc27a3, Slc2a6, Slc9a2, Socs2, Sord, Spaca9, Spag17, Spata6l, Srms, Sspn, St7, Sult1a1, Sytl5, Taf4b,
Tasl2, Tbx4, Tceal3, Tfr2, Tgfb3, Tgm2, Timp3, Tm4sf1, Tmem150a, Tmem156, Tmem254, Tnfsf4, Tsc22d3, Tspan12, Vpreb1a, Vwa8, Vwf, Wwtr1, Xlr, Zdhhc1, Zfp13, Zfp438, Zfp711
